# LJP009 HCC515 24H-PD-0325901-10

Organism: Homo sapiens
Source: Enrichr library LINCS L1000 Chem Pert
Set type: genes differentially expressed after treatment with a drug or compound
Resource: https://clue.io/

Up-regulated or higher (133):
TM7SF2, LBP, DPP4, HACD2, HSPB8, ADCY9, WIPI1, CXCL6, HMGCS1, KDM3A, CASK, PDZD2, HLA-DQA1, PINK1, ABCC6, IFITM2, ARL6IP5, IL6ST, MAGED2, MAOB, PDZK1, BAMBI, PDZK1IP1, WNT5A, ABCG1,
WDTC1, CXCL5, CRYAB, CD24, TRIM29, RDH11, CTSD, RBPMS, TPP1, BHMT2, TNFSF10, NNMT, LAMC1, RAB9A, VDAC1, SERPINB4, DEFB1, CAPN1, IDH1, SCGB1A1, RNF103, FN1, CTSC, CAT, H2BC5,
LAMP2, AUH, OSMR, SLPI, SLC1A1, PRSS23, TRIM16, KRT5, KRT17, PERP, AMACR, MVP, RBKS, VAV3, SERPINB3, HTATIP2, ALDH3A2, CA12, CPD, ID2, BNIP3, CASP7, FXYD2, CFB, GIPC1,
SCD, HMOX1, MSMO1, LBH, RABAC1, DHCR24, SEL1L3, DUSP1, PAPSS2, CTNNA1, ATP6V0E1, FGA, RARRES1, ALDH2, TGFBR2, CES1, SPP1, NEU1, CTSA, PBXIP1, PIK3R3, SYNE2, SCARB1, AKR1C1, ME1,
FGFR4, CP, DNAJB9, CETN2, ALDH3A1, TAX1BP1, PENK, DAB2, CLU, LCN2, WFDC2, FGG, ALDH3B1, UGDH, TAX1BP3, ABHD4, FGB, AKR1C2, TACSTD2, AKR1C3, PPL, TRAC, SLC34A2, ATP2B4, RETREG1,
SCNN1A, SLC16A7, ALDH1A1, F13A1, MUC1, XBP1, KRT14, FBN1

Down-regulated or lower (143):
AGPAT5, AKAP12, ASF1B, ASPM, ASPN, ATAD2, BIRC5, BUB1, CCNA2, CCNB1, CCND1, CCNE2, CDC42, CDC45, CDC6, CDCA4, CDK1, CDK4, CENPU, CHST2, CKS1B, CLC, COL10A1, COL3A1, CPE,
CSRP1, CTNND1, CTSK, CXCL11, DHFR, DLGAP5, DNAJC9, DSCC1, DTL, DUSP4, DUSP6, EDNRA, EIF5A, ENC1, EPHA2, ETV1, EXO1, EZH2, FANCI, FEN1, FGFR2, FOSL1, FST, FXYD6, GALNT3,
GEM, GINS1, GINS2, GNG11, H4C3, HBEGF, HELLS, HEPH, HIRA, HJURP, HLA-DQB1, HMGA1, HMGB2, HPCAL1, IER3, IGL, IL1RN, KCTD12, KIF11, KIF15, MAD2L1, MCM10, MCM2, MCM3, MCM4,
MCM5, MCM6, MCM7, MELK, MKI67, MPO, MRTO4, MYBL1, MYBL2, MYC, NCAPG, NCAPH, NDC80, NFIB, NOLC1, NOP56, NT5E, PBK, PCLAF, PCNA, PDE4B, PDGFRA, PDSS1, PHLDA1, PHLDA2,
PLK1, POLD1, POLE2, PRC1, PRG2, PRIM1, PRSS3, PSMC3IP, PTX3, RAD51, RAD51AP1, RAD51C, RANBP1, RAPGEF5, RFC3, RFC5, RGS5, RIOX2, RNF138, RRM2, SLC20A1, SLC25A15, SLC5A3, SLCO4A1, SOX9,
SPRY2, STX1A, SYNJ2, TACC3, TFDP1, TOP2A, TPX2, TRIP13, TSPAN4, TTK, TYMS, UBR7, UCHL5, USP1, YKT6, ZNF239, ZNF423, ZWINT
